# Estrogen
Organism: Homo sapiens
Source: PROGENy, expression response to pathway perturbation

Most responsive genes, best first:
Up: GREB1, TFF1, RET, HEY2, RAPGEFL1, PGR, C5AR2, CXCL12, TPD52L1, NPY1R, MYB, CALCR, IL17RB, SNX24, ARL3, OLFM1, NKAIN1, FKBP4, IGFBP4, SIAH2, SLC22A5, NR5A2, MSMB, ELOVL2, CELSR2, EPS15L1, GLA, DSCAM, PRSS23, RLN2, SLC25A24, DEPTOR, NRIP1, PCP4, ARMCX6, CA12, TASOR2, DDX10, MED13L, ADORA1, ASB13, CEP43, XBP1, CAP2, ZNF552, PLAC1, RARA, EEIG1, WWC1, CTR9, SEC14L2, MPPED2, RBBP8, FRK, ADCY9, EGR3, TIAM1, WFS1, SLC7A5, PPIF, RCL1, SDK2, KCNK5, STC2, FCMR, TFAP2C, ADCY1, SLC39A6, FOXC1, MYC, CHST8, OGFOD1, DGKZ, SCUBE2, E2F6, SOX3, SLC26A2, CUEDC1, CRKL, RAI14, HSPA13, AMFR, AKAP1, WNT4, THOC5, CEP135, TIPARP, ZNF669, CYP26B1, MAMLD1, ITPK1, LRIG1, CHPT1, RAP1A, SDC2, LAMA3, DYNLT3, OSTF1, TSKU, TMPRSS3, AREG, FZD7, PAX9, PTGES, COPS8, GAB2, MYOF, NT5C2, SYBU, BCL2, PDLIM3, AMD1, CHRNA5, NAV2, ABHD2, NPY5R, SLC39A8, HDAC11, SLF2, ELF1, ZBTB40, ARHGEF26, ARMCX3, TFCP2L1, MGP, NKRF, ADRA2A, SLC30A1, SMPDL3B, GRHL2, RAMP3, CSPP1, TDRD1, CA8, CEP85, TRPC6, DSCC1, NXPH3, HDDC2, TFF2, LINS1, STK24, KAZN, TCERG1, TMA16, SEPTIN9, NMRK1, GFRA1, KLK11, P2RY2, OXR1, PPM1E, SLC4A10, ABCE1, ETNK2, LRRFIP2, CDCA8, DCAF16, CHD9, CASP7, DGKE, MAX, TTF2, SSTR2, GRIK3, CD44, HBS1L, CHSY1, ABAT, HSD11B2, PTP4A2, IPPK, ZNF107, SLC10A3, THSD4, WDR3, MACF1, PRMT5, ISYNA1, RHOD, ARHGAP26, POLR1E, RBM15, NOLC1, IPO5, ZPR1, REEP1, RARS2, DHX34, NAB2, NT5DC3, BLVRB, CDV3, PARD6B, MPC1, DIO1, CDC6, PAICS, CEP97, MOCS2, ATP2A2, SEC61A2, CELSR1, MAP6D1, SSR3, EXOSC2, NOC3L, CDC14A, RNF14, ERLIN1, TNPO1, ENTREP1, B4GALNT1, ARHGEF10L, DNAJC2, SEMA3G
Down: TGFB3, ERBB3, CTNND2, COMT, ABCC5, MISP, EPB41L5, MYO1B, SH3BP4, RNF43, UPK2, KCNJ3, PLPP2, IL1R1, RHBDF1, CAB39L, RAB27B, RAB9A, HDAC7, ZDHHC7, SIDT1, ELF5, KIAA0513, MYH14, TLE1, TMEM135, CASP9, CLDN9, CLDN4, GATA3, PIK3R3, SLC9A1, TACC1, ATP2A3, ESR1, SGCG, BMP7, PPT1, ZNF467, RND3, SH2D4A, BCAM, RARG, SSH3, NCOA3, PACSIN2, ECH1, CBX6, VPS37C, ATP2C2, EPHB4, BIK, LITAF, SHANK2, FBP1, GALNT6, FAM110B, FUT9, TCAF1, REEP5, PIK3R2, FAM53B, RPRM, NRBP1, CCNG2, FOXA1, HEXA, GALNT10, RWDD2A, TOM1L2, PRSS8, BLNK, CAPN9, L1CAM, DNAJC22, ATP6V0A4, PTMS, TMEM30A, SPINT1, SYTL2, PLEKHF2, VPS28, ACAA2, CYRIB, NOTCH3, TMEM131L, SLC35C2, TSPAN9, NUMA1, LGALS8, BAK1, SGSM3, CDH3, TRIM24, ADCY6, PPFIBP2, ACHE, ZNF710, ZNF217, EPN3, TMEM132A, SLC4A8, PPP1R37, RAB25, FKBP8, ABCG1, ACTR1B, S100A13, LIN7A, SLC35A1, TRIM62, MYO6, DCP2, MED23, S100A14, ARHGAP12, TAOK3, LYPD3, C1orf115, TACSTD2, IL17RC, SELENBP1, EFEMP1, RFX5, SEMA4C, ATP8A1, ST3GAL1, RND1, SYCP2, BCAS1, P2RX2, TUFT1, TRAF4, ABCA1, LMBRD1, NBEA, ENC1, PCGF2, RGS6, TFAP2A, PLPPR2, PKP2, INPP5J, EPHB3, DCAF11, CRY2, ZER1, SGSM2, PDZRN3, MADD, PCDH1, CLDN3, CORO2A, VAMP8, TFPI, EPHA7, CAMK1D, SIL1, TRIM3, TEAD3, RBL2, RABEP2, HOXC13, LDOC1, RAP1GAP, LRP10, PRKG1, CDC42SE1, KIAA0319L, ALAD, MARCHF8, MCCC1, CNKSR1, DYRK1B, WSB2, TRAF5, ACVR1, MKNK2, TADA3, ZFAND3, ENPP1, KAZALD1, SPDEF, ERGIC3, ARHGAP35, PAWR, TRPS1, PXMP4, PTPN13, PGLS, DRD1, TJP2, AKTIP, TSC22D4, IST1, NUAK1, COL4A5, WASHC5, FHIP2B, WDR26, SH3GLB2, DRAM1, ACOT8, CDKN2B, FEZ2, UBE2H, TNS3, FZD4, IGSF3, DLX2, NVL, GRAMD2B, IQSEC1, CRACDL, ZNF350, VIPR1, ARSD, POLD4, LRBA, TSC22D3, ENSA, TRAM2, LARP6, VEGFB, NEDD4L, DCAF4, SOX13, RUNDC3B, EFNA1, ARHGEF16, GNS, ANKMY2, KHNYN, PSD4, PEX2, EPS8L2, EHD3, KDM5B, ARHGEF38, SQSTM1, FFAR2, ADIPOR2, CXXC4, RGL2, LMO7, IFT20, TRAFD1, CAPN1, ARL15, GRM4, RMND5B, GTF2IRD1, SERPINB1, DCTN2, MEAF6, ASB8, TRIL, UBA1, CAB39, TSPAN1, CEACAM6, BCL2L1, NCOA2, TGIF1, INPP4A, ATP6V1H, SCYL3, GATAD1, UBXN1, ARL4A, WASL, CSNK1A1, ERBB4, UNC5C, CDYL, BTG2, GPRC5C, BAG6, LAMB2, CERS2, TMEM80, WDR83OS, BSDC1, CLEC2D